# SERPINE1

Organism: Homo sapiens
Source: Enrichr library LINCS L1000 CRISPR KO Consensus Sigs
Set type: genes differentially expressed after knockdown, knockout, mutation or overexpression of the named gene
Resource: https://maayanlab.cloud/sigcom-lincs/#/Download

Up-regulated or higher (243):
RPS6KA1 TNIK ABCG2 AQP1 CAPZB SLC7A1 PLP1 ASAP1 AGA SF3B3 TNNC1 ACSL6 PTCH1 PMP2 KDM5D CXCL8 VSNL1 ALOX5AP QPCT HNRNPUL1 ERBB2 ZNF266 GSTP1 GPI NPC2
TREM1 GALNT12 AKR1B10 GYPA RRAGA BANK1 KCNJ15 SLC2A4RG KRT1 PKM ALDH6A1 OAS2 DNMT3A AQP4 SMOX HLA-A G6PD MBOAT2 PRKD1 MMP8 XPO7 SCD5 TARBP1 NFKB1 CXCL5
LY86 DMTN SULT1C2 BCL2A1 UBE2S CEACAM8 AP2M1 AHSP HOPX ECI2 SLC4A1 ZFP36L1 PRPF4 LAT2 TEAD4 CDH3 AOC1 NAV2 PFKP ALAS2 ETFB IFI44L CAPN3 TYR TTC3
TMCC2 CXCL3 IMPA2 LAMC2 LRIG1 DDX3Y BIN1 ADGRE5 TYRP1 ENO2 FKBP10 SLC47A1 SELL TKTL1 DIRAS3 MLANA SORL1 RNASET2 GLDC GPM6A JADE1 CAPG EPB42 HBB KCNN2
DCT HPGD PRAME ANXA3 PAK1 SORD ITPKB NT5DC2 CSGALNACT1 CYP4F3 FBP1 NES KCNJ16 GREB1 GLG1 CDH1 GOT2 MAGED1 TSPAN8 UBL3 CADPS2 CLIC3 BCHE MPPED2 HLA-B
FABP7 SPARC CCNB1IP1 NRN1 KRT2 GYS1 MBOAT7 GSTA4 SLC25A37 LTA4H SFTPB MYBPC1 PRR5L EYA2 S100A12 SCGB1A1 HACD1 MAL ZDHHC6 LIG1 ATP8A1 LMO3 ABCC4 PGGHG USP7
GPC4 FOSL2 LGALS3BP RPS4Y1 SMARCA1 GSAP MAGED2 GPD1L ERMAP NSG1 BEX3 TRIM68 ATP1A1 PPME1 TFPT VPREB1 PNMA2 CDC42EP3 SLC15A2 ALG8 JADE2 GPM6B TFEB TAL1 BTN3A2
HPCAL1 CLIP2 MICAL2 CAPNS1 CCL20 SERPINE2 PRKCA RPS6KC1 PHC1 PRKCQ IGSF1 CREB3L1 ERAP2 CTSE LAMC1 ANOS1 FGFR3 GNAS SLC2A5 NUCB1 CLNS1A FABP1 ADGRE1 KDM3A FOXG1
IGBP1 VCAM1 CXCR2 LBH MSX1 CACNA1D SLC2A1 TOMM20 TNFRSF10B WDR1 COPS7A ACP6 HERC5 IMPDH2 RELB ZNF274 PMEL LRP4 TRIP6 LGR5 USP9Y NKX2-1 GPC3 NFATC3 CHMP2A
ARG1 TNFSF10 SNCA SHCBP1 TNC ALG13 PTX3 NELL1 HAL EIF1AY SFTPA2 COL8A1 ATP6V1D PRMT1 PIP5K1B PUF60 CDH2 IGFBP4

Down-regulated or lower (245):
ABHD3, ADH1B, ADIPOQ, ADIRF, ADM, AEBP1, AHR, AKAP12, AKAP8, ALDH1A1, ALDH1A3, AMOTL2, ANGPTL2, ANXA1, AP3S1, APOD, AREG, ARHGAP29, ARNT2, ASPN, AZGP1, BIK, C1QA, C1QB, C1R,
CALD1, CASP2, CCL19, CCN1, CCNG2, CD14, CD163, CD36, CD52, CFB, CFD, CFH, CHAC1, CHRDL1, CILP, CLDN7, CLEC2B, CLEC3B, CLU, CNN3, COL14A1, COL15A1, COL3A1, COL6A2, COMP,
CPE, CRABP2, CRIP1, CSTA, CTSK, CXCL12, DCLK1, DCN, DDX3X, DICER1, DLC1, DOCK4, DSP, DUSP1, DUSP5, ECHDC3, ECM2, EEF1E1, EFEMP1, EHF, EIF2S3, EIF5A, ELOC, EMP1, EVI2A,
F13A1, FABP4, FAM13B, FAP, FBLN1, FCGR2B, FDX1, FGL2, FILIP1L, FN1, FNDC3A, FRZB, FST, G0S2, GAS1, GCHFR, GEM, GLUL, GMFG, GNA15, GNE, GNG11, GPRC5A, GPX4, GREM1,
GRK2, GRK5, HIRA, HLA-DQA1, HMGCS1, HMGN3, HSD17B2, HSPA6, ID1, JCHAIN, KDSR, KLF10, KRT19, KRT23, LHFPL2, LPAR1, LSM5, LUM, LY96, LYZ, MAP7, MBD2, MEIS2, METRN, MFAP5,
MMD, MMP3, MNAT1, MOB4, MRPL13, MRPS30, MXRA5, MYO1B, NDFIP1, NDUFA6, NFATC1, NID2, NPEPL1, NRP1, OSBPL1A, OSR2, PCSK6, PDCD4, PDE10A, PDGFRA, PDGFRL, PDLIM3, PERP, PFDN4, PIP,
PITX1, PLA2G2A, PLA2G4A, PLAAT3, PLCXD1, PLEKHF2, PLEKHM1, PLIN1, PLN, PLTP, PMP22, PPP1R3C, PRKAR2B, PTPN13, PTS, PUDP, RAB9A, RABGGTB, RAPGEF5, RARRES1, RBP4, RCAN2, RECK, REG1A, RIN2,
RNASE1, RND3, RNF138, ROBO1, RRS1, S100A14, S100A8, SCAF11, SCARB2, SCGB1D2, SCGB2A1, SDC2, SECTM1, SERPINB2, SERPINF1, SERPING1, SFRP4, SGK1, SLC30A1, SLC31A2, SLC38A1, SLC38A2, SLC38A6, SLC5A6, SMC1A,
SNAI2, SNRPG, SORBS2, SOX9, SPINK1, SQLE, SST, STK39, SULF1, TAF9, TAGLN, TBC1D8, TBC1D9, TCEAL9, THBS1, THBS2, TM9SF3, TMED5, TMEM165, TMEM176B, TMEM45A, TMEM47, TMEM70, TMPRSS3, TOB1,
TPD52L1, TPPP3, TPSAB1, TPSB2, TRAM1, TSPAN12, TUBA1A, TXNL1, TYMP, TYROBP, VPS13C, VPS4B, VTCN1, WDR7, ZCCHC2, ZDHHC11, ZEB1, ZFPM2, ZNF423, ZNF652
